# ARX SIRNA BCD HUMAN GSE73433 RNASEQ UP

Organism: Homo sapiens
Source: ChEA3 benchmark signatures
Content: genes that go up after a single transcription factor is knocked out, knocked down or overexpressed (GEO study)

Genes (158):
MAT2A, GCNA, CHD3, TMEM59, SH3PXD2B, LAMB1, FSTL1, CTSD, CCDC80, SULF1, FNDC3B, OSTC, SH3PXD2A, CYP1B1, SPOCK1, PRCP, IL1B, PAMR1, RAB31, SERPINB2, PLAU, COL1A2, DRAXIN, CEMIP2, CDH11,
PLXND1, AEBP1, PCOLCE, SLC39A14, DDX3X, LUM, COX7C, CXCL1, TMED9, SCARB2, GPX1, ESR1, CD99, SCARA3, PTGFRN, MEDAG, COL5A2, HERPUD1, COL5A1, CTSB, PLOD2, PRDX1, AKR1B1, ITGB1P1, ANGPTL2,
ANPEP, PLPP3, CTSZ, TGFBR2, C1R, GADD45B, MMP2, GAS7, HTRA1, MT1X, SERPINF1, EFEMP1, TMBIM6, NCSTN, C1S, SPARC, MRC2, ITGB5, ANTXR1, SERPINE2, FTL, MGP, NNMT, CXCL8, LGMN,
GALNT10, PLOD1, TNFRSF10D, LHFPL2, VMP1, OLFML3, ANGPTL4, FBXO32, SQSTM1, NBL1, HEG1, IL1R1, ANTXR2, TGFBR1, EMP1, IL11, MTCO1P12, COL4A1, MAP4K4, PRSS23, CXCL12, FBLN2, NEU1, CYB561A3, POSTN,
ITGBL1, COL6A1, MT1G, PDGFRB, TGFBI, CTSL, PPP1R15A, DCN, ENG, ADAM12, INS, MFAP2, COL15A1, MMP14, SOD2, RARRES2, CD248, SNED1, BRD2, PXDN, OSMR, ADAMTS12, TMEM119, PLIN2, DKK3,
COL3A1, ABCA1, HMOX1, MMP11, LOX, LTBP2, VCAN, ABHD4, DST, CTSK, NID1, COL1A1, TNFAIP3, PDGFRA, ICAM1, MLEC, FAT1, TIMP3, ITGB1, TIMP2, DCBLD1, MFAP4, BGN, SLC2A3, ADAM9,
ADM, TGM2, SEMA7A, MGAT4B, HLA-B, MT-CYB, EMILIN1, PBXIP1
